Organism: Homo sapiens
Source: Harmonizome dataset Tahoe Therapeutics Tahoe 100M Perturbation Atlas
Set type: drug perturbation
Association: gene-drug perturbation associations by differential expression of gene following drug perturbation
Measurement: gene expression by RNA-seq

Increased expression (100):
- GAPDH (glyceraldehyde-3-phosphate dehydrogenase)
- MCL1 (MCL1 apoptosis regulator, BCL2 family member)
- PM20D1 (peptidase M20 domain containing 1)
- KYNU (kynureninase)
- ELL2 (elongation factor for RNA polymerase II 2)
- GPRC5A (G protein-coupled receptor class C group 5 member A)
- ZC3HAV1 (zinc finger CCCH-type containing, antiviral 1)
- SAMD4A (sterile alpha motif domain containing 4A)
- SRGAP1 (SLIT-ROBO Rho GTPase activating protein 1)
- TBXT (T-box transcription factor T)
- DST (dystonin)
- ERRFI1 (ERBB receptor feedback inhibitor 1)
- FTH1 (ferritin heavy chain 1)
- EEF2 (eukaryotic translation elongation factor 2)
- PHLDA1 (pleckstrin homology like domain family A member 1)
- PRRC2C (proline rich coiled-coil 2C)
- EGR1 (early growth response 1)
- COL8A1 (collagen type VIII alpha 1 chain)
- NR4A1 (nuclear receptor subfamily 4 group A member 1)
- TGFBI (transforming growth factor beta induced)
- MYOF (myoferlin)
- FNDC3A (fibronectin type III domain containing 3A)
- PCBP2 (poly(rC) binding protein 2)
- HERC4 (HECT and RLD domain containing E3 ubiquitin protein ligase 4)
- CDH11 (cadherin 11)
- CRIM1 (cysteine rich transmembrane BMP regulator 1)
- BASP1 (brain abundant membrane attached signal protein 1)
- TNFAIP3 (TNF alpha induced protein 3)
- CD55 (CD55 molecule (Cromer blood group))
- LIMCH1 (LIM and calponin homology domains 1)
- MSN (moesin)
- RPS2 (ribosomal protein S2)
- PDLIM5 (PDZ and LIM domain 5)
- GDA (guanine deaminase)
- NCOR2 (nuclear receptor corepressor 2)
- CHD1 (chromodomain helicase DNA binding protein 1)
- SMOC1 (SPARC related modular calcium binding 1)
- TGFBR1 (transforming growth factor beta receptor 1)
- EEF1A1 (eukaryotic translation elongation factor 1 alpha 1)
- DOCK5 (dedicator of cytokinesis 5)
- BAZ2A (bromodomain adjacent to zinc finger domain 2A)
- VCL (vinculin)
- ATP2B1 (ATPase plasma membrane Ca2+ transporting 1)
- SLC39A8 (solute carrier family 39 member 8)
- TOP2A (DNA topoisomerase II alpha)
- GRAMD1B (GRAM domain containing 1B)
- PITPNC1 (phosphatidylinositol transfer protein cytoplasmic 1)
- LAMA1 (laminin subunit alpha 1)
- CENPF (centromere protein F)
- EPB41L3 (erythrocyte membrane protein band 4.1 like 3)
- EFNA5 (ephrin A5)
- PGAM4 (phosphoglycerate mutase family member 4)
- LAMA5 (laminin subunit alpha 5)
- VMP1 (vacuole membrane protein 1)
- FLNB (filamin B)
- TM4SF1 (transmembrane 4 L six family member 1)
- STC1 (stanniocalcin 1)
- NR4A3 (nuclear receptor subfamily 4 group A member 3)
- EZR (ezrin)
- ITPRID2 (ITPR interacting domain containing 2)
- ATP1B3 (ATPase Na+/K+ transporting subunit beta 3)
- MKI67 (marker of proliferation Ki-67)
- INHBA (inhibin subunit beta A)
- SLC38A2 (solute carrier family 38 member 2)
- CTIF (cap binding complex dependent translation initiation factor)
- NPAS2 (neuronal PAS domain protein 2)
- SLC2A13 (solute carrier family 2 member 13)
- PABPC1 (poly(A) binding protein cytoplasmic 1)
- FLNA (filamin A)
- PPFIBP1 (PPFIB scaffold protein 1)
- TRIO (trio Rho guanine nucleotide exchange factor)
- NR4A2 (nuclear receptor subfamily 4 group A member 2)
- CD109 (CD109 molecule)
- NCAM1 (neural cell adhesion molecule 1)
- IGFBP3 (insulin like growth factor binding protein 3)
- IGF2BP3 (insulin like growth factor 2 mRNA binding protein 3)
- YBX3 (Y-box binding protein 3)
- HSPA8 (heat shock protein family A (Hsp70) member 8)
- IL6 (interleukin 6)
- ESYT2 (extended synaptotagmin 2)
- TNIP1 (TNFAIP3 interacting protein 1)
- DYNC1H1 (dynein cytoplasmic 1 heavy chain 1)
- GOLGA4 (golgin A4)
- NUCKS1 (nuclear casein kinase and cyclin dependent kinase substrate 1)
- FAM219A (family with sequence similarity 219 member A)
- HNRNPA1 (heterogeneous nuclear ribonucleoprotein A1)
- EPHA4 (EPH receptor A4)
- BRD4 (bromodomain containing 4)
- BNIP3 (BCL2 interacting protein 3)
- ZC3H11A (zinc finger CCCH-type containing 11A)
- DUSP4 (dual specificity phosphatase 4)
- PLEKHA5 (pleckstrin homology domain containing A5)
- NFX1 (nuclear transcription factor, X-box binding 1)
- BRD2 (bromodomain containing 2)
- TBC1D8 (TBC1 domain family member 8)
- HLA-A (major histocompatibility complex, class I, A)
- ZMIZ1 (zinc finger MIZ-type containing 1)
- CSNK1A1 (casein kinase 1 alpha 1)
- RPS6 (ribosomal protein S6)
- PDGFA (platelet derived growth factor subunit A)

Decreased expression (100):
HSP90B1, HSPA5, FN1, CXCL8, TPT1, RPS24, PTMA, RPLP1, NALF1, VIM, FTL, CANX, COL5A2, CDH13, PDE4D, DPP10, CYP1B1, SOD2, RPLP0, HSP90AA1, SMYD3, RPL12, RPL35A, HNRNPA2B1, NAP1L1,
RPL23, TXNRD1, NAMPT, RPL31, ERO1A, RPL38, PTPN12, PDE3A, AGAP1, VDAC1, RPL19, RPL26, IER3, PTGR1, RASSF8, PGK1, HSPD1, LDHA, AKR1C1, NCKAP5, S100A10, ANXA2, TENM3, WSB1, LMAN1,
PDIA3, PLCB1, PTPRM, RPS8, RPS27A, TFPI2, S100A6, RPL9, HNRNPU, RPL34, AHNAK, NPEPPS, SEMA3A, GNGT1, TMSB10, RPLP2, GFPT1, RPS29, ANXA1, RPS4X, RPL39, PPP1R3C, MAP7, RPS27, TKT,
KPNB1, RPS19, PJA2, PNRC1, GNB1, DHX9, RPL27A, MAML3, SLC25A36, KDM3A, NCOA7, PDIA4, LSAMP, CTSL, TBL1XR1, RANBP17, CACNA2D3, HIF1A, RPL13A, IGF1R, TNPO1, OLA1, AUTS2, USP3, SSBP2

Gene set: Erythromycin_NCI-H460
Erythromycin perturbation in NCI-H460 cell line (Tahoe Therapeutics)
